# LJP005 BT20 3H-SAR-245408-10

Organism: Homo sapiens
Source: Enrichr library LINCS L1000 Chem Pert
Set type: genes differentially expressed after treatment with a drug or compound
Resource: https://clue.io/

Up-regulated or higher (22):
- ATF3 (activating transcription factor 3)
- TSPAN8 (tetraspanin 8)
- CAV2 (caveolin 2)
- CDKN1B (cyclin dependent kinase inhibitor 1B)
- CHAC1 (ChaC glutathione specific gamma-glutamylcyclotransferase 1)
- PDE4B (phosphodiesterase 4B)
- MMP3 (matrix metallopeptidase 3)
- DDIT4 (DNA damage inducible transcript 4)
- EGR1 (early growth response 1)
- CRYBG1 (crystallin beta-gamma domain containing 1)
- UCP2 (uncoupling protein 2)
- TFF1 (trefoil factor 1)
- MYC (MYC proto-oncogene, bHLH transcription factor)
- ABLIM1 (actin binding LIM protein 1)
- GADD45A (growth arrest and DNA damage inducible alpha)
- IER3 (immediate early response 3)
- IFRD1 (interferon related developmental regulator 1)
- ASNS (asparagine synthetase (glutamine-hydrolyzing))
- CYP4B1 (cytochrome P450 family 4 subfamily B member 1)
- SPTBN1 (spectrin beta, non-erythrocytic 1)
- EIF5A (eukaryotic translation initiation factor 5A)
- IRS2 (insulin receptor substrate 2)

Down-regulated or lower (18):
CCL19, FGFR2, SGK1, CDC42EP3, PRDX4, CDC25A, IFIT1, VCAN, RPA3, ATF5, HP, PGAM1, ARPC1B, TXNDC9, TNFSF10, SNAP25, SLC47A1, ID4
